BRD-K68065987_MK-2206_HEPG2_24_h_0.04_um
Homo sapiens, Harmonizome dataset LINCS L1000 CMAP Signatures of Differentially Expressed Genes for Small Molecules

Set type: small molecule perturbation
Association: gene-small molecule associations by differential expression of gene following small molecule perturbation
Measurement: gene expression by L1000 assay

Increased expression (62):
HSD17B11, P2RY13, TFAP2B, PLPP3, SPINK1, EFHD1, S100A9, MAL, CX3CR1, DNAJC12, MAF, RGS5, UGDH, ESR1, ERBB3, SDC4, GATA3, IFIT3, DUSP6, CXCL3, CXCL10, NEBL, QDPR, KCTD12, LIMCH1,
SERINC5, HEPH, MYO6, IFIT1, CYBB, CLEC2B, AKR1C3, SERPINI1, COL11A1, HSPA2, FYB1, TFEC, LGR5, MUC1, XAF1, QPCT, ERO1A, SELENOP, AKR1C2, MTUS1, MAFB, MARCKS, CD9, EPB41L3, RPL39L,
CXCL14, MNAT1, HNMT, NDRG1, GPNMB, GBP1, DAB2, DDC, 1060P11.3, CCR1, RGS4, NTRK2

Decreased expression (23):
BID, CA12, CADM1, CD24, DHRS2, ELOVL2, FOSB, HLA-DQA1, HLA-DQB1, ID1, IGHM, IGLJ3, LTBP1, MARCKSL1, NEB, PLK2, RRAD, SFRP1, TFPI2, THAP11, TMSB15A, TUBB6, WNT5A
